Gene set: Uridylation-Mediated Quality Mammalian Cytoplasm GSE81534 1
Species: Homo sapiens
Database: Enrichr library RNAseq Automatic GEO Signatures Human
Study: GSE81534
Set type: genes differentially expressed between conditions of a GEO RNA-seq study

Up-regulated or higher (250):
CASP3, HSF2, PI15, SCIN, MAPK6, ARID4B, GPC5, MOCS2, CCN1, CDKL3, DIS3L2, ATP5F1E, MTATP6P15, CCAR1, SLC16A7, VEGFC, DTWD2, PPP3CB, IQGAP2, CDC40, JMJD1C, NAA16, LUC7L, CHORDC1, DYNC1I2P1,
TOPORS, CACYBPP2, DBF4, CSPP1, KMT2E, VAMP7, EEA1, GABARAPL2, SAMD9, RSRC2, NAA25, SAAL1, GABRA5, PERP, IGSF10, PRPF40A, PPP2R2A, H3-3A, KNL1, FANCM, UBLCP1, RALA, KRIT1, TMF1, AGGF1,
CAMSAP2, EFCAB14, NOL10, RPS23P8, CYCS, RPL26L1, MIER3, TSR1, NIFK, ELAVL2, FBXL3, ZNF260, ZFP30, DCK, DKK2, GNAI3, KIF14, TCEA1P2, KDELR2, DNAJB4, CEP295, CROT, SON, LSM12P1, SKIL,
MME, UTP20, ZFYVE16, DNAJA1, SYT4, TMEFF2, AKAP12, LY6G6D, SCG3, GCSHP3, RBBP8, EIF5B, KATNA1, KIF5B, KTN1, MIER1, CLVS2, CEP83, ELAVL1, SETX, SREK1IP1, RANBP2, DNAJA2, DHX29, GCNA,
LIG4, RP11-611O2.3, PGR, MPC1, PTCHD1, RPS6KA3, AIMP1, AP1AR, FAT4, UTP15, CKAP2L, SLC4A1AP, GTF3C6, RP11-331G2.6, APC, SFRP2, CCDC181, PPIL4, CMYA5, FUNDC1, DNAJC2, TAF1A, FLT1, LRP2BP, KPNA4,
TEX30, CCDC138, DMRTA1, CCNE1, UTP6, LSAMP, NOL11, ALDH1A1, TMPOP2, TLK1, REV3L, PLS3, PPFIA2, HNRNPA3P6, PPP4R3A, NELL2, CCP110, ZNF616, HNRNPU, CRY1, ACBD3, STAG1, KIF20B, MYBL1, PTGFR,
CDK17, CDCA2, FAM184B, SMC6, ECHDC1, GTF2B, ZNF567, YWHAB, IDE, RWDD1, LTN1, KIAA0408, PTPRZ1, SRSF5, MAP1A, NPIPA7, ANKRD20A2P, FAM107B, ZMYND11, ZNF420, EED, CUL3, SMNDC1, TBK1, PAPPA2,
PTGES3, SBDS, GTF2IP1, CWC27, FAIM, DPP8, PRP4K, SETD2, ERI1, RFX6, SBDSP1, DNTTIP2, LTV1, TRMT13, HMGN3, ATG3, MCPH1, LIN9, PNPT1, CUL2, SYPL1, SRFBP1, DNAJC1, MAP9, KRR1,
CHMP2B, TARDBP, THOC7, RP11-512M8.5, USP15, SUZ12, CCDC68, TEX15, ROCK1P1, WASL, COPB1, ATAD5, TM2D2, ERBIN, WDR44, DNAAF2, AEBP2, PHAX, RAB5A, IKBIP, ZNF226, NKRF, MTMR9, DDI2, HSPA5,
GMNN, UBXN8, ESF1, BCAS2, CCDC186, ZBED8L, UBA5, ZNF326, ME1, USP14, RPAP3, RRAGC, RRP36, TSPAN13, CPNE4, GOLIM4, ZHX1, MYOF, BZW1P2, BCLAF1, TIGAR, IMMTP1, SLC24A2, MTRF1L, AC240274.1

Down-regulated or lower (250):
TMEM255A SLC43A1 MOV10 RP11-152F13.13 ZNF492 HES4 SLC2A4RG SLC25A1 DLL3 PSME1 ARFGAP1 SPAG6 IFI30 KCNJ12 CDH23 ST3GAL1 EBF4 TAP2 YIF1B IRF2BP1 CCM2 ZNF849P MTCL2 APEH LMNA
FBXO31 ZDHHC4 NDUFA13 H2BC10 RABAC1 TSNARE1 CAMKK2 AL513523.2 LZTS2 TMUB1 PIEZO1 ARL2-SNX15 GNG4 AP1S1 VARS2 CTSZ SSBP4 RP11-439L8.2 VPS26B TMBIM1 H1-0 NALCN B4GALNT4 CCNB1IP1 COX7A2
MATK NRSN2 SLC25A6 TCEAL7 KCNH2 LOC102724560 ZBTB33 VWA1 SUGCT HAGH CEBPE STUM AP1G2 RPL37A CRABP2 BTBD2 OXA1L C1QL1 PKN1 ITGB4 PPP2R1A SARM1 SNX33 PUF60 TUBA1A
FAM219A BST2 COX4I1 RTN4RL1 BLVRB CUX2 MBTPS1 CTD-2287O16.1 FAM86B1 APOBEC3C COL6A2 PTPRU RP11-244E17.1 MDK AC007969.5 ARHGAP19-SLIT1 KIF26A BCKDHA ADCK2 PRMT2IP PAFAH1B3 NOP9 RCCD1 AMOT PACSIN3
COL4A6 CENPI ANAPC11 ZNF22 SLC1A5 TRMT2B GPSM1 MIF COL6A1 DBNDD1 PKD1P1 FANCA RFLNA GLB1L2 BSG PLA2G7 RPP25L SIK1 CDPF1 TUBB2B COASY NFATC4 TREX2 FKBP8 SELENBP1
FKBP10 TSPAN11 CSPG4P11 ADGRL1 PEX6 RP11-1280N14.3 HAUS4 WNT11 SERPINF1 CD99 ADA TAGLN2 LMTK1 FBL SCN4B PPP1R3E NDUFA11 NALF2 MAP7D2 ALDOC SELENOP PCED1A JAG2 SRC FLNC
NME4 ACADVL DPYSL4 ZNF395 RIMBP3 RINL ERVMER34-1 RPS17P5 TYSND1 RPS10-NUDT3 ATP6V0E2 SNCAIP ATP6V1G2-DDX39B HMGA1P1 PNP LRP3 CRMP1 RPL18 SPINT2 RPS19 FOXO4 MTHFSD NYNRIN TPPP WDR6
EEF1A1P11 LYRM9 PXDN LDLRAP1 PRR5-ARHGAP8 LRRC20 GAA NAXE AL589743.1 RIMBP3C WASH6P SREBF2 SLC7A5 PRICKLE4 SFRP1 SOX12 PTPRF RPL13 SYNGR1 EEF1A2 S1PR5 PLCG2 ENTREP2 XK EMC3-AS1
HOMEZ PRPH EDA TBCD GMPR2 RPL11 PCDH19 RP11-598P20.5 AL513523.1 ANXA6 USP11 METRNL NPTX2 LRRC3 APLN SHMT2 RPSAP53 C14orf132 VPS51 PCK2 RGS16 RIPK4 PRRT4 MLST8 NEDD8
RP11-255H23.2 RPS2 MCRIP1 NDRG2 FLOT2 RP11-423H2.1 IRF8 RP11-270C12.3 RAMP1 RHOT2 IFITM1 CDYL2 PFKL ADGRB1 HDX CSNK1E JAM3 SALL3 KHNYN TENM1 CTBP1 ATP2B3 RP1-241P17.4 IGDCC4 PGK1
